# GSE155031 6 V 3 DEXTRAN HUMAN

Organism: Homo sapiens
Source: Enrichr library RummaGEO DrugPerturbations 2025
Set type: genes differentially expressed after treatment with a drug or compound
Resource: https://rummageo.com/

Up-regulated or higher (624):
A2M, AASS, ABCB1, ABCC9, ABHD2, ACACA, ACP3, ACSL5, ACSS1, ACVR1, ACVR1C, ADAM22, ADAMTS6, ADAR, ADGRE1, ADM, AFF1, AGBL2, AGPAT4, AK2, AKAP13, ALDH1L2, ALPK1, ALPK2, AMOT,
ANGPT2, ANGPTL1, ANK2, ANKFY1, ANO2, ANO4, ANO5, ANXA10, ANXA4, APOBEC3F, APOBEC3G, APOL1, APOL2, APOL3, APOL4, APOL6, APTX, AREG, ARHGEF28, ARL14EPL, ARMCX2, ARSF, ARSJ, ASAP1, ASPHD2,
ASS1, ATF3, ATL1, ATP10A, ATP10D, ATP2B4, ATXN2, ATXN7, B2M, BATF2, BATF3, BCL6, BCO1, BST2, BTBD8, BTN3A1, BTN3A2, BTN3A3, C15orf40, C17orf67, C1R, C1S, C2CD2, C3orf62, C4A,
C4B_2, C4orf33, CA12, CA8, CADPS2, CALCOCO2, CALHM5, CARD16, CARD8, CASP1, CASP4, CASP7, CASP8, CCBE1, CCDC160, CCDC27, CCL25, CCL5, CD274, CD33, CD38, CD47, CDHR3, CDKL5, CDKN2A,
CEACAM1, CETP, CFAP53, CFB, CFH, CFHR5, CFI, CHRNA3, CHRNA6, CIITA, CLIC2, CLVS1, CMPK2, CNTNAP3, COL19A1, COL22A1, CREBRF, CRYBG1, CSAG2, CSF1, CSTF3, CTSK, CTSO, CTSS, CXCL10,
CXCL11, CXCL13, CXCL16, CXCL9, CXorf38, CYP1B1, CYP2J2, CYP4V2, CYSLTR2, DCC, DDO, DDR2, DDX60, DDX60L, DHX58, DIO2, DIPK1A, DISC1, DOCK10, DOCK9, DPYD, DPYS, DRAM1, DST, DTX3L,
DYNC1H1, DYNC1I1, DYNLT1, EBF3, ECM2, EDNRA, EIF2AK2, EMX1, ENKUR, ENOX1, EPB41L4A, EPG5, ERAP1, ERAP2, ERP27, EXOC2, EYA4, FAM111A, FAR2, FASN, FAT1, FAT4, FBXL7, FBXO39, FBXO6,
FBXW10B, FGF14, FLRT3, FMN2, FN1, FNBP1, FRAS1, FRMD4B, FRRS1, FZD5, GADD45B, GALK2, GALNT12, GALNT8, GANC, GARIN1A, GAS1, GBP1, GBP2, GBP4, GCNT4, GDF10, GIMAP2, GLDN, GLIPR1L1,
GLRA3, GLRX, GMPR, GOLM1, GPM6B, GREM2, GRM1, GSAP, GSDMB, GSTK1, H1-7, H2AC6, H2BC5, H4C15, HAO1, HAPLN3, HAS2, HECTD4, HEG1, HELB, HERC1, HERC5, HERC6, HLA-A, HLA-B,
HLA-C, HLA-DMB, HLA-DOB, HLA-DRA, HLA-DRB1, HLA-DRB3, HLA-E, HLA-F, HNF4G, HNRNPC, HPCA, HRK, HSBP1L1, HSD17B7, HUWE1, ICAM1, IDO1, IFI16, IFI27, IFI30, IFI35, IFI44, IFI44L, IFI6, IFIH1,
IFIT1, IFIT1B, IFIT2, IFIT3, IFIT5, IFITM1, IFITM3, IFNAR2, IGFBP5, IKZF1, IL12A, IL12RB2, IL15, IL15RA, IL18BP, IL1R1, IL22RA1, IL23A, IL32, IL7, INPP1, INSIG1, IRAK3, IRF1, IRF2,
IRF8, IRF9, ITGA4, ITK, ITPR1, ITPR2, JAG1, JAK2, KALRN, KAT6B, KCNIP4, KCNJ14, KCNJ8, KCNMA1, KCNN3, KIAA0040, KIAA0319L, KICS2, KIF13A, KIF13B, KLHDC7B, KLHL3, L3MBTL4, LAMA4, LAMP3,
LAP3, LARGE1, LAYN, LDB2, LDLRAD4, LEFTY1, LGALS12, LHX8, LMO4, LNPEP, LONRF1, LPCAT1, LPP, LRATD1, LRCH2, LRP1B, LRRC17, LRRTM2, LRRTM4, LURAP1L, LYN, LZTS1, MACF1, MAML2, MANBA,
MAOB, MAP7, MAPK10, MAT1A, MBD5, MDGA1, MDN1, MEF2C, MEGF11, METTL3, MICB, MITF, MLKL, MLLT3, MOB3C, MOCOS, MPPED2, MT1M, MTUS1, MX1, MX2, MXRA5, MYCBP2, MYD88, MYH15,
MYH7, N4BP1, N4BP2L1, NAMPT, NANOGNB, NBAS, NBPF20, NCOA1, NCOA2, NCOR1, NEK9, NIBAN1, NLGN4Y, NLRC5, NMI, NMNAT2, NOD2, NPTX2, NR4A2, NRN1, NRP1, NSD1, NSUN4, NSUN6, NTNG2,
NUB1, NUDT16, NUDT7, NYAP2, OAS1, OAS2, OAS3, OASL, ODAD2, OMA1, OPTN, OR9Q1, OSMR, PABIR3, PAPPA, PARD3, PARD3B, PARP14, PARP4, PARP8, PARP9, PATJ, PATL1, PATL2, PCDH15,
PCDHB1, PCDHB14, PCGF5, PCLO, PDCD1LG2, PDE11A, PDGFRL, PDIA6, PEAK1, PEX5L, PIK3AP1, PIPOX, PIR, PLAAT4, PLCB1, PLCH1, PLEKHA2, PLEKHA4, PLEKHH1, PLSCR1, PLXNC1, PMAIP1, PML, PMP22, PNKD,
PNPT1, POPDC1, PPM1K, PPP1R12B, PRKCQ, PRSS48, PSMA6, PSMA7, PSMB8, PSMB9, PSME1, PSME2, PTGFR, PTN, PTPRR, PXK, PXMP2, RAB27A, RAG1, RALGAPA2, RARB, RASGRP3, RBM8A, RBMS2, RBP3,
RCN1, RET, RGS8, RIGI, RIPOR2, RIT2, RNF114, RNF13, RNF144B, RNF19B, RNF213, ROBO4, RSAD2, RSKR, RSPO1, RTP4, RUFY4, RXRG, S1PR3, SAMD9, SAMD9L, SAMHD1, SCD, SCML4, SCN2A,
SCN9A, SCNN1G, SEC14L2, SEC14L3, SEMA6A, SERINC5, SERPING1, SETD5, SFRP1, SH2D3C, SH3TC2, SH3YL1, SHFL, SHISA5, SHOX2, SIDT1, SIRT5, SIX1, SLC15A3, SLC17A8, SLC22A23, SLC24A4, SLC25A12, SLC28A3, SLC2A12,
SLC41A1, SLC4A5, SLC7A14, SLC7A2, SLC8A1, SLC9A2, SLFN12, SLFN5, SLITRK3, SMARCA2, SMG1, SMG7, SMIM10, SMIM14, SNTG1, SNX19, SNX25, SOX5, SP100, SP140L, SPATA1, SPATA13, SPATS2L, SPTA1, SPTLC2,
SPZ1, SQOR, SRD5A2, SSTR2, STAC, STARD8, STAT1, STAT2, STAT3, STAT5A, STC2, STK32A, STON2, STX16, STX17, STXBP5, SYNE1, SYNE2, SYT15B, SYT4, TAC3, TAPBP, TAS2R3, TAS2R4, TAS2R9,
TBC1D9, TBCK, TBX19, TCAF2, TCEA3, TDRD7, TEDDM1, TENT5C, TEP1, TEX2, THSD4, THSD7A, THSD7B, TLCD2, TLDC2, TLR2, TLR3, TMEM121, TMEM200A, TMEM212, TMEM229B, TMEM270, TMEM62, TMOD4, TMX4,
TNFRSF14, TNNC1, TP53BP1, TRANK1, TRERF1, TRIM14, TRIM21, TRIM22, TRIM25, TRIM38, TRIM49D2, TRIM5, TRIM56, TRIM6-TRIM34, TRIM66, TRIM69, TRMT10B, TRMT44, TVP23A, UBA7, UBE2L6, UBFD1, UGT3A2, USP15, USP18,
UTRN, UVSSA, VANGL1, VCAM1, VCAN, VPS13C, VPS13D, VWA3B, WARS1, WDFY1, WDFY3, WNT5A, XAF1, XIRP2, XRN1, YEATS2, ZC3HAV1, ZCCHC2, ZKSCAN5, ZMAT4, ZNF250, ZNF608, ZNFX1, ZSCAN20

Down-regulated or lower (320):
ACBD6, ACTG1, ACTR3B, ADAM12, ADAMTS12, ADAT3, ADGRA3, ADI1, AGO2, AGTR1, AKR7A3, ALDH5A1, ALG14, AMOTL1, AMPD3, ANAPC16, ANKRD44, AP1S3, ARB2A, ARHGAP19, ARHGAP20, ARHGEF26, ARMCX5, ATP1B2, ATP5IF1,
BAG1, BCL2, BMP2, BMX, BTBD3, C1orf198, C1orf21, C1QTNF9, CAPN2, CAPN6, CARMIL1, CBLN1, CBLN2, CCDC3, CCDC62, CCDC80, CCND1, CCNY, CDC42EP3, CDCA7, CDK15, CENPW, CERK, CERS6, CGNL1,
CHEK2, CHRDL1, CHRM5, CHRNA9, CLMN, CLMP, CLSTN2, CMSS1, CMTM4, CNKSR3, COL1A2, COLEC12, COQ7, CREB3L2, CRTAC1, CRYM, CTDSPL, CTSV, CXCL10, CXXC5, CYP27C1, CYP7B1, DCAF16, DCAF8L1, DCLK2,
DCUN1D2, DCX, DDC, DDX42, DMAC2L, DOP1B, DRGX, E2F8, EEF1B2, EFHD1, EGR3, EIF3L, ELL2, EPPK1, ESYT2, EVA1C, F11R, FAM13A, FAM168B, FAM171A1, FAM219B, FBXO21, FECH, FHL2, FILIP1L,
FLT1, FZD1, FZD4, FZD7, GAP43, GAREM1, GCG, GLOD4, GNG14, GNG2, GORASP2, GPLD1, GPR137B, GPR27, GPR3, GREM1, GRPR, H3-3B, H4C15, HNRNPA0, HNRNPA1, HPCAL4, HYDIN, ID4, IGSF11,
IL17RD, IL6R, IPCEF1, IRF6, IRS2, KBTBD11, KCNH1, KCNH8, KCNMB4, KCNQ3, KCTD10, KDM2B, KLF11, KMT5B, KRT7, LANCL2, LDLRAD3, LHFPL2, LITAF, LONRF2, LRRC15, LRRC4, LRRN1, MAOA, MAPKAP1,
MATN2, MB21D2, MBL2, MN1, MOB3B, MRAP2, MSANTD3, MSX2, MTMR12, MTURN, MYB, MYMK, MYO16, MYO1E, MYZAP, NACA, NANOS1, NAP1L3, NBEA, NCAM1, NEFL, NEFM, NFYA, NHERF4, NIPAL4,
NRIP3, NSG2, NT5C1A, NUMB, OTUD3, PABPC4, PARD6G, PCDHB3, PDCL2, PDE7B, PET117, PHLPP2, PITPNC1, PKD1L1, PLA2G12A, PLAG1, PLD5, PLEKHM3, PMEPA1, POU3F3, POU4F1, POU6F2, PPFIBP1, PPP1R36, PRKCA,
PRR11, PRR16, PRSS35, PSPC1, PTGER4, PTGES3L, PTGS1, PTPRC, PTPRE, PTRHD1, RAB40B, RBM12, RBM24, RBM28, RBM3, RBMX, RD3, RDH10, RERG, RFLNB, RNASEH1, RNF125, RPL5, RPL6, RPS20,
RPS6KA5, RTL8B, RUNDC3B, SACK1B, SCGN, SDSL, SEPHS1, SERPINB8, SERTAD4, SGK1, SGMS2, SIK2, SIRPG, SKI, SLC25A21, SLC25A37, SLC25A51, SLC35E3, SLC8A3, SLC9D1, SLCO1A2, SMIM43, SMYD3, SNX30, SPON1,
SPRED2, SPRY1, SRSF5, SRSF6, SRSF8, SS18L1, SSTR3, SSX2, ST6GAL2, ST8SIA2, STAM, STRA8, SUMF1, SUSD5, SYT12, SYT16, TCEAL4, TCEAL5, TENM3, TIAM1, TIAM2, TIMM23B, TJP2, TMEM168, TMEM18,
TMEM229A, TMEM35A, TMEM87B, TMOD1, TPM1, TPM4, TRIB2, TRIM55, TUBB6, TULP3, TXNDC5, TXNL4A, UFC1, UNC119B, UPF3A, UQCC6, USP49, VASH2, VCL, VHL, VIM, VMA22, WASF3, WDR33, WNT16,
WSB2, XKRX, ZBED3, ZBTB8A, ZC3HAV1L, ZCCHC12, ZFP69B, ZFTA, ZIC1, ZNF185, ZNF331, ZNF473, ZNF595, ZNF649, ZNF667, ZNF77, ZNF778, ZNF792, ZNF850, ZYG11A

Study: GSE155031
